Organism: Homo sapiens
Source: Enrichr library L1000 Kinase and GPCR Perturbations
Set type: genes differentially expressed after knockdown, knockout, mutation or overexpression of the named gene
Resource: https://clue.io/

Up-regulated or higher (300):
IFNA21, NEUROD6, GABRG3, HCG9, SETD1A, CYP4F12, FSTL4, H2BC13, HLA-DRB4, RPS10, RNF122, RNPS1, PKDREJ, NKX2-5, KCNJ5, SDHB, RAVER2, BRS3, TMUB2, ZNF460, ZNF335, BPESC1, OR7A10, RPS6KA6, ZSWIM1,
PPY2P, SCN10A, AKAP1, IL4, LINC02249, HOXA4, DUS4L, ZNF391, KCNIP2, MCPH1, TPT1, JMJD6, GNL3L, ID2, PYGO1, WDR59, RNF32, VPS50, OR7A17, NPRL3, APBA1, ZNF355P, UMPS, HNRNPA3P1, CCR4,
THNSL1, FBXW10B, SPO11, LCMT2, IL17A, RPLP0, PAN2, TAS2R13, TAS2R9, MED14, RBM26, GABARAPL3, KRT84, LOC100507284, PCDHGB5, RARB, PTPRJ, CFLAR, MGC2889, KLHL18, ZNF287, RABGGTA, TEDC2, CEP41, F2RL3,
EDN2, RPL32, ARHGEF15, HIVEP3, MAPK4, TTLL5, VARS1, EXOC6B, REM1, TOP3A, LINC00474, MLNR, L3MBTL1, C2orf42, RPS27, RPS24, FMO6P, NRL, SIGLEC8, FAM106A, BRD7P3, PEX12, MTNR1A, ATP10A, TAS2R8,
FOXD2, PTGER1, RPL41, PPIAL4A, RARS2, RPGRIP1L, KRT36, RPS3A, RPL39, GFM1, H4C4, LZTS1, TAS2R16, TDRKH, FAM114A2, CHAT, PLOD3, LOC100127886, CNTN5, IL21, ZNF780B, IFNA1, LOC100131532, DIS3, NDUFAF5,
SLC49A3, ZKSCAN8, AGTR2, HECW1, KCNV2, ZBTB33, ARL4D, GPR45, PPFIA1, ATXN3L, RBM15B, HS3ST3B1, SNHG3, BMP3, SP4, KSR1, GINS3, RPS6, OR1G1, GNL3LP1, CCDC144A, RPL37, NPFFR1, GDAP1L1, GRIK3,
ARPIN, SLC12A4, RPL35A, NEU3, PRKN, SLC4A5, UBTF, BAIAP2L2, TAS2R7, GRM8, MTNR1B, MBD2, PIN4, NOL10, DARS2, VAC14, TAOK2, PHLPP2, RPL7A, SLC38A7, ADAMTS20, HDGFL3, DKFZP434C153, RSU1, MYCNOS,
LOC100507164, AKAP8L, CHRNA6, DYM, ADAMTS6, MAGEL2, GPX5, PDE4C, NACA4P, MOS, TTTY2, SDHD, EPB41, FBXO22, C14orf93, ZNF835, PFKFB4, SLC2A4, PRO2012, SLC19A4P, RPL9, SLC9A3, TACR1, GJC2, OR10H2,
DNAH2, BUB1, C13ORF41, CBFA2T2, IQSEC3, SAA3P, LINC03124, KLHL35, PRPS1L1, PDIA2, SLIT1, KIR2DL1, NOX3, ASIC4, EDA, SLC39A9, REXO4, SIK2, BRSK2, SSTR2, TMPRSS5, TNFSF11, ZNF79, ZNF208, MROH9,
ZCCHC4, KNOP1, AKIRIN2-AS1, SNIP1, FOXL1, SOX30, EEF1A1, KRTAP5-9, CCDC70, CCDC134, IFNA10, NPHP1, RPS3, RPS4X, DOT1L, TMSB10, SCRN3, IFNA7, HSPA9, ZNF343, AVPR1A, GFRA2, CBL, IFNA2, RPS28,
SIRT4, DPY19L2P2, CT62, RASAL2, CDK10, CCDC71, ADAM29, BTRC, A4GNT, NOS1, GNAT1, LOC647070, GARNL3, SLC66A3, PPIA, PORCN, TMEM209, KRT19P2, ARHGEF10, AVP, LIG3, GOLGA6A, NSUN7, RPL23A, OR3A3,
NUDT7, MSH4, EMX1, LINC00115, BOK, RPS18, C3orf36, NBR2, CNOT4, CCDC87, ADAM18, CCDC7, PREX2, RPS23, PIN1P1, DIAPH2-AS1, GML, MGAT2, DMC1, SNHG20, RPS13, ERICH1, USH2A, POLG, ADGRF1

Down-regulated or lower (300):
ABCG4, ACHE, ADARB2, ADORA1, ADRA1D, AGO4, AIRE, AKAP6, AMBN, AMELY, AP4S1, ARHGAP10, ARHGAP24, ARID3A, ARR3, ART1, ASB7, ASMT, AZGP1P1, BCL9, BCORL1, C22orf31, C8A, CA5A, CA5B,
CABP2, CACNA1S, CACNB1, CASS4, CCL24, CD58, CDC14A, CDH20, CDK5R1, CDK5R2, CDKN2A, CEMP1, CENPM, CFHR4, CHRD, CHRNA4, CMA1, CPED1, CREB5, CRYBA4, CRYBB2, CRYGC, CTNNA3, CTNNAL1, CYB5R4,
DAO, DBNDD1, DCAKD, DHRS7, DNAJC28, DNM1, DUSP4, E4F1, EFR3B, ELL, EML2, EML3, EPM2A, EPS8L1, ERC2-IT1, ERP44, ETNK2, EXD3, F2RL2, FANCC, FBXL5, FBXL8, FBXO7, FETUB, FGF8,
FNDC11, FOXE3, GABRA4, GBX2, GDNF, GEMIN7, GHRHR, GNAI3, GNG13, GPLD1, GPR32, GPR37, GRTP1, HABP4, HCN2, HCRTR1, HMG20B, HMGCS1, HOXA10, HOXA11, HOXA6, HOXC8, HS3ST1, HTR5A, HTR7P1,
IDS, IFNA6, IKBKE, IL5RA, ING2, ITGAE, IVD, KCNC3, KCND1, KCND3, KCNH1, KHDRBS1, KIF1C, KLK15, KRT18, KRT38, LAMTOR5, LDB3, LDLR, LINC00260, LMO1, LMX1B, LOC100130741, LOC100131510, LOC100287483,
LOC57399, LOC729799, LRIT1, LRRC8E, LY6G5C, LYPLA2P1, MADD, MAG, MAN1A2, MAP1A, MAP2K5, MAP3K7CL, MAP4K2, MAPK8IP1, MC1R, MCM5, MMP27, MOG, MPC2, MTHFR, MTMR10, MTO1, MTSS2, MYH14, MYH15,
MYO15A, NAA35, NAA80, NCAM1, NECTIN1, NEUROD2, NKAIN1, NKX6-1, NPAS1, NRAP, NRG2, NTF3, NTN1, NUCB2, NYX, OMP, OPN1SW, OPRM1, OR2H2, OSBPL7, P2RY6, PABPC1, PACS1, PBOV1, PCDHA2,
PCDHB1, PCSK6, PDE7B, PDLIM7, PDX1, PEX16, PEX5L, PHYHIP, PLA2G15, PLAA, PLCH2, PLPPR3, POFUT2, PPP1R37, PPP2R3C, PRAMEF10, PRDM16, PRDM9, PRO2964, PROP1, PSEN2, PSG2, PSG3, PSG9, PTPRU,
QTMAN, RABGAP1L, RAC3, RAD51, RASA3, RBBP9, RDH8, RELB, RFC1, RFX3, RHO, RIMS1, RPA1, RPGRIP1, RPL34, RPP38, RPS6KA2, RS1, RSPH6A, RTF2, S100A5, SCAND2P, SCN5A, SCN8A, SCNN1G,
SEC14L5, SETD4, SLC13A2, SLC13A3, SLC16A10, SLC1A7, SLC26A1, SLC30A9, SLC35A1, SLC35D2, SLC38A1, SLC5A2, SLC75A1, SLC8A2, SLC9D1, SMAD5-AS1, SMG6, SMIM14, SNRNP35, SNTG2, SOX14, SPACA1, SPAG11A, SPON2, SSTR1,
SSTR5, STAT5B, STMN3, SYN3, SYNGR1, TAB1, TBC1D12, TBC1D13, TBX5, TCEAL4, TECTA, TEX13A, TEX13B, TEX15, TF, TFDP3, THPO, TJP3, TLE4, TOP3B, TRAIP, TRBV10-2, TRIM33, TRIM46, TSPAN9,
TTC21B, TTC38, TTPA, TTTY14, TUB, TULP1, TXNRD2, UBE3C, UCP3, USP46, VAMP7, VCPIP1, VN1R1, VPS45, VRK2, VSX1, VWA1, WDR70, YWHAH-AS1, ZBTB7A, ZFHX2, ZNF280B, ZNF385D, ZPR1P1, ZW10

Set: MAPK3 knockdown 96h HT29
